metixene-3313
Homo sapiens, Harmonizome dataset CMAP Signatures of Differentially Expressed Genes for Small Molecules

Set type: small molecule perturbation
Association: gene-small molecule associations by differential expression of gene following small molecule perturbation
Measurement: gene expression by microarray

Increased expression (100):
- ADAM8 (ADAM metallopeptidase domain 8)
- APBA2 (amyloid beta precursor protein binding family A member 2)
- ARTN (artemin)
- ATM (ATM serine/threonine kinase)
- BCORL1 (BCL6 corepressor like 1)
- BTBD8 (BTB domain containing 8)
- CD200 (CD200 molecule)
- CDH6 (cadherin 6)
- CDKAL1 (CDKAL1 threonylcarbamoyladenosine tRNA methylthiotransferase)
- CEBPD (CCAAT enhancer binding protein delta)
- CIZ1 (CDKN1A interacting zinc finger protein 1)
- CLDN11 (claudin 11)
- CLEC3B (C-type lectin domain family 3 member B)
- CNTNAP1 (contactin associated protein 1)
- CPSF1 (cleavage and polyadenylation specific factor 1)
- CRHR2 (corticotropin releasing hormone receptor 2)
- CTBP2 (C-terminal binding protein 2)
- CTIF (cap binding complex dependent translation initiation factor)
- CUL9 (cullin 9)
- DIS3 (DIS3 exosome endoribonuclease and 3'-5' exoribonuclease)
- DRD2 (dopamine receptor D2)
- DUSP4 (dual specificity phosphatase 4)
- ELSPBP1 (epididymal sperm binding protein 1)
- EVI5 (ecotropic viral integration site 5)
- EZH1 (enhancer of zeste 1 polycomb repressive complex 2 subunit)
- EZR (ezrin)
- FEZ2 (fasciculation and elongation protein zeta 2)
- FLRT2 (fibronectin leucine rich transmembrane protein 2)
- FOXG1 (forkhead box G1)
- GJA4 (gap junction protein alpha 4)
- GLIPR1 (GLI pathogenesis related 1)
- GNG13 (G protein subunit gamma 13)
- GNG4 (G protein subunit gamma 4)
- GRPR (gastrin releasing peptide receptor)
- GUSBP3 (GUSB pseudogene 3)
- HBEGF (heparin binding EGF like growth factor)
- HERC5 (HECT and RLD domain containing E3 ubiquitin protein ligase 5)
- HFE (homeostatic iron regulator)
- HMOX1 (heme oxygenase 1)
- IFIT1 (interferon induced protein with tetratricopeptide repeats 1)
- IGHG1 (immunoglobulin heavy constant gamma 1 (G1m marker))
- INSIG1 (insulin induced gene 1)
- IRS2 (insulin receptor substrate 2)
- KLHL24 (kelch like family member 24)
- LEPR (leptin receptor)
- LPCAT4 (lysophosphatidylcholine acyltransferase 4)
- LRRC15 (leucine rich repeat containing 15)
- LRRFIP1 (LRR binding FLII interacting protein 1)
- LSS (lanosterol synthase)
- MC2R (melanocortin 2 receptor)
- MED18 (mediator complex subunit 18)
- MYL4 (myosin light chain 4)
- NCOR2 (nuclear receptor corepressor 2)
- NFATC3 (nuclear factor of activated T cells 3)
- NHERF2 (NHERF family PDZ scaffold protein 2)
- NPC1 (NPC intracellular cholesterol transporter 1)
- NPY4R (neuropeptide Y receptor Y4)
- NR2E3 (nuclear receptor subfamily 2 group E member 3)
- NT5M (5',3'-nucleotidase, mitochondrial)
- PAFAH2 (platelet activating factor acetylhydrolase 2)
- PDE1C (phosphodiesterase 1C)
- PIGN (phosphatidylinositol glycan anchor biosynthesis class N)
- PMAIP1 (phorbol-12-myristate-13-acetate-induced protein 1)
- POM121 (POM121 transmembrane nucleoporin)
- PPFIBP1 (PPFIB scaffold protein 1)
- PPP3R1 (protein phosphatase 3 regulatory subunit B, alpha)
- PPP4R4 (protein phosphatase 4 regulatory subunit 4)
- PXN (paxillin)
- RAB6B (RAB6B, member RAS oncogene family)
- RABEP2 (rabaptin, RAB GTPase binding effector protein 2)
- RABGAP1 (RAB GTPase activating protein 1)
- RELB (RELB proto-oncogene, NF-kB subunit)
- RHOH (ras homolog family member H)
- RNFT1 (ring finger protein, transmembrane 1)
- RPL26 (ribosomal protein L26)
- RSU1 (Ras suppressor protein 1)
- RUSC2 (RUN and SH3 domain containing 2)
- SCAND2P (SCAN domain containing 2 pseudogene)
- SCN8A (sodium voltage-gated channel alpha subunit 8)
- SIRT5 (sirtuin 5)
- SLC7A11 (solute carrier family 7 member 11)
- SLC7A9 (solute carrier family 7 member 9)
- SLC9A5 (solute carrier family 9 member A5)
- SLCO4C1 (solute carrier organic anion transporter family member 4C1)
- SNCG (synuclein gamma)
- SPRR1B (small proline rich protein 1B)
- SRP72 (signal recognition particle 72)
- SVEP1 (sushi, von Willebrand factor type A, EGF and pentraxin domain containing 1)
- TECPR2 (tectonin beta-propeller repeat containing 2)
- TFAP2B (transcription factor AP-2 beta)
- TMEM63A (transmembrane protein 63A)
- TSNAXIP1 (translin associated factor X interacting protein 1)
- TTC38 (tetratricopeptide repeat domain 38)
- TTC39A (tetratricopeptide repeat domain 39A)
- TUBA3C (tubulin alpha 3c)
- XYLB (xylulokinase)
- ZBTB22 (zinc finger and BTB domain containing 22)
- ZFTRAF1 (zinc finger TRAF-type and ring finger containing 1)
- ZNF287 (zinc finger protein 287)
- ZNF419 (zinc finger protein 419)

Decreased expression (98):
SECTM1, H2AC16, DGKE, SHPK, ADGRE5, ZBTB48, SLC67A1-AS, HDAC5, COPZ2, ZNF204P, TAOK1, C1QTNF3, MRM1, FPGS, CORT, H2AC14, PIP5K1C, SGTA, MOSPD3, PDLIM2, CACNA2D2, VIPR1, FAM184A, KIF16B, SETD1A,
PP14571, EEF2KMT, H2AC17, APPL1, AKR1B1, SAYSD1, TSPAN5, STK16, HTR1E, SPRY1, METTL16, ZNF557, ANKRD2, WDR91, FLJ22184, FBXL7, ABHD17B, PRR4, OLFML2A, ZNF137P, ZDHHC14, DAGLA, SGCG, FOCAD, ZNF365,
NDE1, SIX1, FBXO22, GCNT2, CIDEB, TRPV6, CACNA1H, IFI6, GMPR, NPY1R, CBX4, MXD3, GADD45G, H1-0, CBR4, TICAM1, TMEM209, LZTR1, GBP2, CDK3, HOXC5, APBB3, ETAA1, SLC39A1, PIM2,
DOCK1, FBXO31, PMM1, NECTIN3, NPTX1, SLC35C1, HYI, CTSF, FKBP10, IFT54, DEAF1, EMSY, TAF15, FOXC1, HLA-DMA, WLS, ZNF747, SEMA4A, NOCT, DVL1, JHY, NPM3, CRYZ
